# NAGS

Organism: Homo sapiens
Source: CM4AI KOLF21J CRISPRi Gene Perturbation Atlas, Harmonizome

Up-regulated genes (231):
IL2RB, RAB7B, PSMA8, MGST3, ATRIP, DBH, LGALS2, C6orf58, FBXO15, MYH1, NUTM2G, SPINT4, TESK1, CASC3, SLC2A1, RTP1, CSNK2A3, CD80, CCT4, GTSF1, KCTD1, C1orf202, FCER1G, PCDHGB3, MYH15,
SLC5A9, GBP2, SH2D6, CX3CR1, CRYBB2, KIFC2, BMP5, SOAT2, NPFF, ZSWIM4, FAM78B, TARDBP, LEF1, DNAAF19, MS4A13, FLT3, CIMIP2C, CPLANE2, FAM135B, SPDYE6, CHCT1, RGSL1, AMDHD1, CTSF, CDK8,
FGL2, TEX46, RPL3L, OASL, HUS1B, INHA, TAOK2, VSIG10L2, EPOP, CAAP1, MYLK2, HSPB1, CALR3, KIF2C, SIGLEC15, MEDAG, CSPG4, PTPRC, ERICH6, STAMBPL1, CD300A, CFAP47, CFAP184, SPMIP3, DHRS2,
OR1A1, LRRC38, SCIMP, PSMC1, NHLH1, C5AR2, CNTFR, INHBC, CFI, MESD, UGT2B7, PLCD4, ATP13A4, COLEC10, SLC6A18, DNAJC5B, CFAP65, FAM222A, ZNF763, FGF16, AFF1, ADRB2, DUSP29, SLC52A1, PSTPIP1,
LCN2, TMEM40, CELA3A, MRPS28, EGFL6, HRC, PRMT3, DNAJC5G, DNAJC2, SLC11A1, MILR1, XKRX, DNM2, DRC5, OAS3, PTPRM, FNDC9, RAB9B, PLVAP, ERN2, GPR61, TMEM86A, HAPSTR2, RIPPLY2, CTSE,
SMIM36, ICAM2, RPE65, POFUT2, TMEM190, SPN, SNTN, CDH10, KLHL1, NXPE2, CTAGE1, TBX22, CFB, ISLR, ANKK1, H2BK1, KRTAP13-4, OPN1SW, SLC22A16, FOXN4, LRG1, OR9H1, CNTF, CTNNA1, DELE1,
ABCA8, ENTR1, DCST1, GNG8, CR2, MRPS18B, SLC22A9, CRACR2B, SPEF1, ADAMTS16, TNFRSF6B, PVRIG, LTB4R2, GOLGA8Q, SLC1A2, GJB5, TBX10, MUC21, PPP2R5E, LRRC46, SPRR2F, APOH, GABRA1, GPRASP3, NR4A2,
SMC1A, PKD2L1, TFEC, LIX1, IL19, FADS6, HAL, DMRTB1, KCNG4, MS4A15, BTG4, SLC26A3, PROX2, SPATA16, CD24, C2CD4A, CD22, TENM2, HCCS, ZFC3H1, PTGDR2, LTB, FAM240C, LCN9, HBM,
OR9Q1, HBZ, KLHL21, DRD4, KCNE1, VN1R1, ADH1A, LMX1B, ADCY4, TREH, SMARCC2, SMIM32, PFDN2, AKR7A3, GPR162, ALG1L2, CTXND1, FBXO33, PRG4, UPB1, FIBIN, FCRLB, ZNF646, AVEN, OXER1,
SCARF2, AARSD1, GPR75, DDX43, ADM, ADRA1D
